GDPD2
Homo sapiens, CM4AI KOLF21J CRISPRi Gene Perturbation Atlas, Harmonizome

Up-regulated genes (208):
ABCG8, ABO, ADAMTS3, ADAMTSL5, ADH1B, ALCAM, ANGPTL8, ARL5C, ATOH1, BAG2, BTNL3, C13orf46, C1QTNF2, C6orf58, C9orf153, CACNA1B, CALHM3, CBLIF, CBY2, CCL27, CD7, CETP, CFAP107, CFAP43, CGNL1,
CHMP4A, CHRD, CHRM4, CIMAP1D, CLDN9, CLIP1, CLIP3, CNOT6, CNTNAP4, CPA3, CPED1, CRHR2, CSNK2A3, CST1, CTAGE9, CTBP1, CTDSPL, CTF1, DBH, DDX53, DEFB119, DGCR6, DNAJB1, DOK7, DSC1,
EDC4, EDN3, ELOA2, ENPP6, EPB42, ERVV-1, FAM181B, FAM234B, FAM8A1, FAM90A11, FAM90A26, FBXO39, FMOD, FPR2, GABRD, GLIPR1, GOLM1, GPR22, GREB1, GSTM5, GUCA1B, HAPLN2, HGSNAT, HNF1A, HORMAD1,
HS3ST6, HTR1E, IL17REL, IL37, IL6, IMPG1, INTS15, INVS, IRAG2, ITGBL1, KHK, KIAA1549L, LBX2, LCNL1, LHB, LIPJ, LMTK2, LNP1, LPAR5, LRRC43, LTB, LY6K, MAB21L2, MAGEC3, MALRD1,
MCHR2, MEIS1, MICB, MIP, MORC1, MOV10L1, MRM2, MS4A14, MYMK, NAV3, NBR1, NCF2, NKPD1, NKX2-4, NMUR2, NOL9, NOX1, NPIPA9, NUTM2B, OR14A16, OR2L3, OR2L5, OR56A4, OR6F1, ORC4,
OSR2, P2RY6, P4HA2, PADI6, PARP8, PAXBP1, PCDHA7, PCYT1B, PKP1, PLA2G12B, POTEF, PRM1, PRR35, PRR4, PRRT1B, PSG3, PTPRZ1, RAB44, RAB7A, RBPJL, RFPL1, RGSL1, ROPN1L, RPEL1, SCGB1A1,
SEMA3E, SIRPB1, SLC11A1, SLC23A1, SLC23A3, SLC25A34, SLC26A1, SLC26A9, SLC28A2, SLC9C2, SLX4IP, SMIM24, SMIM40, SNTN, SOBP, SORT1, SOX1, SPEM1, SPINK4, SRGN, SULT1A4, SYNM, SYT15, SYTL4, TAF1L,
TCN2, TEX101, TEX53, TGM4, THRSP, TLR4, TMEM179, TMIGD1, TMPRSS11D, TNFRSF25, TNK1, TREML1, TREX2, TRIM31, TRIM77, TRPC5OS, UGT1A7, UQCC1, UQCRFS1, USH1G, USP42, VMO1, VSIG10L2, WDR64, ZACN,
ZBED8, ZBTB12, ZMYND10, ZNF174, ZNF568, ZNF575, ZNF683, ZSWIM2
